Organism: Homo sapiens
Source: Harmonizome dataset LINCS L1000 CMAP Signatures of Differentially Expressed Genes for Small Molecules
Set type: small molecule perturbation
Association: gene-small molecule associations by differential expression of gene following small molecule perturbation
Measurement: gene expression by L1000 assay

Increased expression (15):
RSL1D1, DIO1, TIMM9, POLG2, RRP12, DPH2, PAK1IP1, MMP12, RRS1, RXYLT1, PRR7, NT5E, 1060P11.3, ODC1, PHACTR1

Decreased expression (31):
ABLIM1 AKAP13 ALCAM AQP3 C3 CEBPA DHCR24 EFEMP1 ERBB2 ERBB3 HEY1 HMGCS1 ID3 IGF1R KRT14 KRT5 LIMA1 LTF MSMO1 MYO6 NUSAP1 PCLAF PXDN RND3 RNF167
S100A11 SC5D SCNN1A SQLE TNIP1 TNS1

Gene list: BRD-U74615290_-666_HT29_6.0_h_10.0_um
